Organism: Homo sapiens
Source: Harmonizome dataset Tahoe Therapeutics Tahoe 100M Perturbation Atlas
Set type: drug perturbation
Association: gene-drug perturbation associations by differential expression of gene following drug perturbation
Measurement: gene expression by RNA-seq

Increased expression (100):
FN1, HMGA2, COL5A1, PCLO, VIM, AHNAK, CD44, PLOD2, SEPTIN9, CCND1, XPO1, IGF2, LOX, IGFBP3, DOCK5, VMP1, SLIT2, THBS2, ITGA3, GPC5, ASPH, KCNMA1, PHLDA1, GLIS3, COL6A3,
AKAP12, ANXA2, SERPINE1, FAT1, MLPH, SMAD3, ANTXR1, EMP1, CEP112, TPM4, EIF4G2, ZNF185, PLEC, CTSB, EEF1A1, JAG1, PRSS23, RNF150, EXT1, EEF2, IL11, CXCL8, LHFPL2, CAMSAP2, HLA-E,
ABL2, MAGI2, RND3, EPAS1, HSPA8, DYNC1H1, ARRDC3, ENOSF1, BMPR2, F2RL1, PODXL, SDC4, ARHGAP22, FOS, PDE4DIP, GABRE, MT1E, PRRC2B, GPCPD1, KYNU, CRIM1, SLC4A7, SEMA4A, DNMBP, CDK6,
PCYOX1, SYNE2, NFATC2, SSH2, BBS9, AUTS2, ABTB2, FTH1, CLEC2D, POLR2A, RASGRF2, RIMS2, EVC, FOSB, CNIH3, ZBTB1, TUSC3, SLC38A2, ZC3H12B, NEK10, COL5A3, NHS, VAV2, SYAP1, NINL

Decreased expression (100):
GAPDH, GBE1, FNDC3B, ELL2, SIPA1L3, TMSB10, TRIO, ANKRD12, UACA, PTMA, MT2A, SDK1, RUNX1, CALM1, HSPA5, NDRG1, DTNA, FAM13A, SPAG9, GOLGA4, TAS2R14, NAV2, APBB2, SBF2, ZNF292,
RPS6, ZFAND3, PABPC1, SETD5, CDH13, DIAPH2, PRRC2C, NUCKS1, CAMTA1, CENPF, KMT2C, PRELID2, USP34, HP1BP3, FLNB, PTPN12, LCORL, HSP90B1, RRBP1, RASSF8, SMC4, RBM39, UBR5, TOP2A, HELZ,
PDE10A, RBMS3, NPM1, SUPT3H, LIMCH1, MAML3, RTN4, ADM, KDM2A, PTPRM, NBAS, RBPJ, ITGB1, PPFIA1, NECTIN2, KMT2E, MAP4K4, CLTC, NGLY1, HIVEP2, SEC24D, ANKRD11, NF1, ATXN1, BCAT1,
NKTR, PTK2, VCL, RNMT, SPARC, SEC24A, SEPTIN2, HNRNPH1, HSP90AA1, AGAP1, RPL11, MSN, RRM2, WAC, GFPT1, CD109, ZMYM2, NIPBL, SEC23A, COG5, PUM2, TPX2, FMN1, RPL23, COPA

Gene list: Selinexor _HOP62
Selinexor perturbation in HOP62 cell line (Tahoe Therapeutics)
